EHF A549 Overexpression GSE63397
Homo sapiens, Enrichr library RNA-Seq Disease Gene and Drug Signatures from GEO

Study: GSE63397
Set type: genes differentially expressed between conditions of a GEO RNA-seq study
Resource: http://www.ncbi.nlm.nih.gov/geo/

Up-regulated or higher (497):
AC004057, AC010970, AC090094, ACACA, ACTG1, ACTN4, ADAM17, ADAM9, ADCY6, ADGRG6, ADIPOR2, AGR2, AHNAK, AHNAK2, AHR, AKAP13, AKAP17A, AKNA, ALDH3A1, ANKRD11, ANKRD52, ANO6, ANXA11, ANXA2, AP2B1,
AR, AREG, ARF3, ARHGAP23, ARHGDIA, ARID1A, ARPC1B, ASPH, ATF3, ATN1, ATP1A1, ATP2A2, ATP2B1, ATP5F1B, ATP5MC2, ATP6V0A1, ATXN2L, BASP1, BAZ2A, BCAP31, BCAR1, BCL9L, BIRC3, BRD2, C12orf75,
CALM1, CALM3, CAND1, CAPG, CAPN2, CAPN5, CAPNS1, CAST, CAVIN1, CBX5, CCND1, CCT2, CD151, CD276, CD59, CD63, CD9, CD99, CDC25B, CDH17, CEACAM6, CEBPB, CELSR1, CENPB, CEP170B,
CES1, CFH, CFL1, CHD2, CHD3, CHD4, CKAP4, CLDN1, CLINT1, CLU, CLUH, CNOT1, CNOT12, CNTN1, COL5A2, COLGALT1, CORO1C, COTL1, CREBBP, CS, CSNK1D, CSRP1, CTDSP2, CTNNA1, CTNND1,
CTSS, CTTN, CX3CL1, CXCL5, CYP1B1, CYP24A1, CYP4F11, DAG1, DAZAP2, DCAF7, DDIT3, DDR1, DDX21, DDX3Y, DDX54, DENND5B, DHRSX, DHX37, DIAPH1, DLGAP4, DNAJA1, DNM1L, DPY19L1, DPYSL2, DPYSL3,
DSG2, DSP, DST, DUSP4, DUSP6, DYNC1H1, EEIG1, EGFR, EGLN1, EGLN2, EHF, EIF1AY, EIF2S2, EIF3B, EIF4B, EIF4G1, EIF5A, ELF3, ENO1, EP400, EPHA2, EPS8, EREG, ERF, ERN1,
ESYT1, ETNK1, FA2H, FADS2, FAM120A, FASN, FCGBP, FDFT1, FGD6, FGL1, FKBP4, FLNA, FLNB, G6PD, GALNT2, GALNT7, GAPDH, GCLC, GCN1, GCNT3, GIT1, GLG1, GLIS2, GOLM1, GPRC5A,
GPX2, GRAMD1B, GRINA, GSTP1, GTPBP6, GULP1, HAVCR1, HCFC1, HECTD4, HKDC1, HMGA1, HMGA2, HNRNPA2B1, HNRNPF, HNRNPL, HNRNPM, HSP90AA1, HSP90AB1, HSPA1B, HSPA8, HSPG2, IARS1, IDS, IGSF3, INAVA,
INF2, IQGAP1, IRAK2, IRS2, ITGA5, ITGB4, ITGB5, JAG1, JUND, JUP, KDM5A, KDM5D, KIF1C, KIF21A, KIFC3, KLF5, KMT2D, KPNB1, KRT18, KRT19, KRT7, KRT8, KTN1, LAMB1, LAMB3,
LAMC1, LAMC2, LARP4, LASP1, LDHB, LDLR, LGALS3BP, LIF, LMNA, LMO7, LPGAT1, LPIN1, LRP10, LRP5, LRP6, LRRC8A, LRRK1, LTBR, M6PR, MAFG, MALL, MAP4, MAPK6, MARCKS, MARCKSL1,
MARS1, MBD6, MED13, MFHAS1, MIDEAS, MINK1, MISP, MLEC, MLF2, MPRIP, MPZL1, MSN, MT-ATP6, MT-ATP8, MT-CO3, MT-CYB, MT-ND1, MT-ND4L, MT-ND5, MT-ND6, MTATP6P1, MTRNR2L1, MTRNR2L10, MTRNR2L12, MTRNR2L4,
MTRNR2L6, MTRNR2L8, MUC13, MUC5AC, MUC5B, MYH9, MYO15B, MYO18A, MYO1C, MYO1D, MYO5C, MYOF, NAP1L1, NCAPD2, NCOA3, NCOR1, NCOR2, NECTIN2, NEDD4, NEO1, NF1, NFE2L1, NFKB2, NFKBIA, NHERF2,
NIBAN2, NOP2, NOTCH2, NPLOC4, NR0B1, NT5C2, NT5E, NTN4, OAS1, OAS3, OCLN, OPTN, OS9, OSGIN1, PA2G4, PAK4, PARD3, PAWR, PCBP2, PCDHAC2, PDLIM5, PFKP, PFN1, PHLDA1, PLAU,
PLBD2, PLCXD1, PLEC, PLS1, PLXNB2, POLR2A, POLR2L, PPP1R15A, PPP2R1A, PRKDC, PRMT1, PRNP, PRPF8, PRR13, PRRC2A, PRRC2B, PRRC2C, PRSS23, PTGES3, PTMS, PTP4A2, PTPN11, PXDN, PXN, PYGB,
RAB10, RAB15, RAB35, RAC1, RAI1, RAN, RAP1B, RAP1GAP, RAPGEF1, RBCK1, RBMS2, RBPMS, RELB, RESF1, RHBDF2, RHOF, RNF10, RNF103, RNF145, RNF213, ROR1, RP11-777B9, RPL41, RPL6, RPL7A,
RPL8, RPLP0, RPS2, RPS3, RPS4Y1, RPS6KA3, RRBP1, S100A10, S100A16, SACK1G, SAMD4B, SBNO2, SCAF11, SCARB1, SEMA3C, SEMA4B, SEMA4G, SF3B3, SFPQ, SIPA1L3, SLC12A2, SLC12A7, SLC16A3, SLC1A5, SLC25A6,
SLC2A1, SLC2A3, SLC38A1, SLC38A2, SLC4A11, SLC6A15, SLC6A6, SLC7A1, SLC7A5, SLC7A7, SLK, SMAD3, SMARCC2, SNRPB, SPAG9, SPEN, SPINT2, SPTBN1, SQSTM1, SRC, SRCAP, SREBF2, SRXN1, SSH1, STAT3,
STAT6, STIP1, SYNGR2, TACC2, TAPBP, TES, TFE3, TGFBR2, TGM2, TJP1, TKT, TLE5, TM9SF3, TMBIM6, TMEM245, TMOD3, TMSB10, TNFAIP1, TNFAIP2, TNFRSF10B, TNFRSF1A, TNFRSF21, TNIP1, TNRC18, TNS3,
TNS4, TOP1, TP53I11, TPCN1, TPI1, TPM3, TRAF2, TRAF3, TRAF4, TRIB3, TRIM16, TRIM16L, TRIM25, TRIM28, TRIM47, TRIO, TRNP1, TSPAN15, TSPAN3, TSPAN4, TTYH3, TUBA1B, TUBA1C, TUBB4B, TWF1,
TXLNGY, TXNRD1, UBE2Z, UCHL1, UGDH, UGT1A9, ULK1, UPP1, USP22, USP5, USP9Y, VCL, VIM, WBP2, WNK1, XPOT, YBX3, YWHAE, YWHAG, ZBED1, ZFHX3, ZNF609

Down-regulated or lower (496):
ABCC3 ABLIM1 ABTB3 AC013461 AC090498 ACSL1 ACSL3 ACSL4 ACTB ACTN1 ACTR3 ADGRG1 AGFG1 AGRN AHCYL1 AIFM2 AKR1B1 AKR1B10 AKR1C1 AKR1C2 AKR1C3 ALCAM ALDH1A1 ALDH1L2 ALDH3A2
ALDOA AMD1 AMIGO2 ANTXR1 ANXA1 ANXA4 APLP2 APP ARF4 ARL6IP1 ARL8B ASAH1 ASNS ATP1B1 ATP2C1 ATP5F1C ATP6AP1 ATP6AP2 B2M BAAT BDKRB2 BICC1 BNIP3L BSG BTF3
BZW1 C1R C1S C3 CA12 CAD CALM2 CALR CALU CANX CAPZA2 CAV1 CAV2 CBX3 CCNG1 CCPG1 CD24 CD44 CD46 CD99L2 CDH1 CDK5RAP3 CEMIP2 CERS2 CFB
CFD CHMP1B CHP1 CLDN2 CLGN CNBP CNIH1 COL18A1 COL7A1 COPA COPG1 COX7A2L COX7B COX7C CP CPEB4 CPLX2 CPS1 CREG1 CRELD2 CRIM1 CRYZ CSDE1 CSTB CTSA
CTSB CTSD CTSF CTSL CYB5B CYCS DAD1 DAPK1 DBI DCBLD2 DDOST DDX39B DDX3X DGKD DKK1 DNAJB11 DNAJB9 DNAJC10 DSTN DUSP1 DUSP5 ECH1 EEF1A1 EEF1A2 EEF1B2
EEF1D EEF1G EEF2 EHBP1 EIF1 EIF2A EIF2AK1 EIF2S3 EIF3C EIF3E EIF3K EIF3L EIF3M EIF4A1 EIF4A2 EMC7 EPAS1 EPHX1 EPRS1 ERGIC1 ERLEC1 ETFA FADS1 FAF2 FAU
FBXW2 FGA FLVCR1 FMNL2 FN1 FNDC3A FTL FXYD2 GAA GABARAP GABRB3 GBA1 GBE1 GDF15 GDI2 GGT1 GHITM GLRX GMPPA GNAS GPC1 GPCPD1 GPI GPRIN3 GREM1
H1-0 HADHA HADHB HDLBP HERPUD1 HEXA HEXB HHIPL2 HIF1A HINT1 HLA-A HLA-C HM13 HMGB3 HMOX1 HNRNPA3 HNRNPC HNRNPH1 HS2ST1 HSD17B4 HSPA5 HSPA9 HSPD1 HYOU1 IARS2
IBTK IDH1 IFRD1 IGDCC4 IGF2R IGFBP1 IGFBP3 IGFBP4 IL6ST INHBB ITGB1 KDELR1 KDELR2 KRT81 LAMP2 LANCL1 LAPTM4A LDHA LIMS1 LITAF LMAN1 LMAN2 LONP1 LOXL2 LPCAT1
LRPPRC LTAP1 MAFK MAGED2 MAGT1 MANF MAP1B MAT2A MCFD2 MDH1 MEGF8 MEGF9 MFF MGLL MGST1 MIA3 MIF MLPH MORC4 MORF4L1 MORF4L2 MOSPD1 MSC MT-CO2 MT-ND3
MTDH MTHFD2 MTUS1 MYO1E NACA NAMPT NCKAP1 NDFIP1 NFAT5 NME2 NOMO2 NOP53 NPC1 NPC2 NPM1 NPR3 NPTXR NQO1 NR5A2 NRCAM NTRK3 NTS NUCB1 NUCB2 NUCLEOLIN
OCIAD1 OPN3 OSBPL9 OSGIN2 OSMR OSTC OXA1L P4HB PABPC1 PAPPA PAQR5 PBX1 PCBP1 PCK2 PDE4B PDIA3 PDIA4 PDIA6 PDXK PDZD8 PERP PGD PGK1 PGRMC2 PLD3
PLEKHH2 PLIN2 PLOD2 PLPP5 PMP22 PON2 POR PPIA PPIB PPP1CB PPP2CB PRDX1 PRDX3 PRDX4 PRDX5 PRKAG2 PSAP PSAT1 PTGR1 PTGS2 PTMA PTP4A1 QPCT RAB1A RABAC1
RACK1 RBM3 RCN1 RCN2 RHOBTB3 RHOQ RNF187 RNF19A RPL10 RPL10A RPL11 RPL12 RPL13 RPL13A RPL14 RPL15 RPL17 RPL19 RPL21 RPL22 RPL23 RPL23A RPL24 RPL26 RPL27
RPL27A RPL3 RPL30 RPL31 RPL32 RPL34 RPL35A RPL36 RPL36A RPL36AL RPL37 RPL38 RPL39 RPL4 RPL5 RPL7 RPL9P8 RPLP1 RPN1 RPN2 RPS11 RPS12 RPS13 RPS15A RPS16
RPS17 RPS18 RPS19 RPS20 RPS23 RPS24 RPS25 RPS27 RPS27A RPS27L RPS29 RPS3A RPS4X RPS6 RPS7 RPS8 RPSA RSL1D1 RSL24D1 RSPO3 RTN3 RTN4 RUSF1 S100A6 S100P
S1PR3 SARAF SAT1 SAT2 SCD SEC11A SEC11C SEC13 SEC61A1 SEC61G SEL1L SEL1L3 SELENOS SERINC1 SERP1 SERPINE1 SH3BP4 SKIC3 SKP1 SLC16A4 SLC20A1 SLC27A2 SLC35F6 SLC39A14 SLC3A2
SLC45A4 SLC4A2 SLC7A11 SLC7A2 SMOC1 SND1 SNRNP200 SNX5 SOD2 SPCS2 SPP1 SRP9 SRPRB SSR1 SSR2 SSR3 SSR4 STAT1 STC2 STOM STT3A SULT1C2 SYNE2 SYVN1 TAGLN2
TAX1BP1 TBC1D2 TDP2 TFPI TFRC TGFBI TIMM17A TM4SF20 TM9SF2 TMED10 TMED5 TMED7 TMED9 TMEM123 TMEM214 TMEM230 TMSB4X TMX2 TNPO1 TOMM20 TPP1 TPT1 TRAM1 TSKU TTC17
TTC3 TXN TXNDC5 UBASH3B UBB UBC UGGT1 UGP2 UQCRB UQCRC2 USF2 USO1 VAT1 VDAC2 VMP1 WARS1 WNT7B WWTR1 YME1L1 YWHAQ ZFAND5
